Organism: Homo sapiens
Source: Harmonizome dataset NIBR DRUG-seq U2OS MoA Box Gene Expression Profiles
Set type: drug perturbation
Association: gene-drug perturbation associations by differential expression of gene following drug perturbation
Measurement: gene expression by RNA-seq

Increased expression (3):
MT1E PXDNL NT5DC2

Gene list: BE-10-NK39_1uM
Dose=1uM, Nbi-30775, CRF1 Antagonists targeting CRHR1 (Novartis, 9821250)
Link: https://pubchem.ncbi.nlm.nih.gov/compound/9821250
